BRD-K59369769_N-(4-(4-(3-methyl-1H-pyrazol-5-ylamino)-6-(4-methylpiperazin-1-yl)pyrimidin-2-ylthio)phenyl)cyclopropanecarboxamide VX-680_HCC515_6.0_h_10.0_um
Homo sapiens, Harmonizome dataset LINCS L1000 CMAP Signatures of Differentially Expressed Genes for Small Molecules

Set type: small molecule perturbation
Association: gene-small molecule associations by differential expression of gene following small molecule perturbation
Measurement: gene expression by L1000 assay

Increased expression (35):
- MSMO1 (methylsterol monooxygenase 1)
- H2BC8 (H2B clustered histone 8)
- DBI (diazepam binding inhibitor, acyl-CoA binding protein)
- HMGCS1 (3-hydroxy-3-methylglutaryl-CoA synthase 1)
- OAS1 (2'-5'-oligoadenylate synthetase 1)
- HSPA1A (heat shock protein family A (Hsp70) member 1A)
- MAFF (MAF bZIP transcription factor F)
- GABPB1 (GA binding protein transcription factor subunit beta 1)
- 1060P11.3
- MFAP5 (microfibril associated protein 5)
- CFB (complement factor B)
- RGS1 (regulator of G protein signaling 1)
- SQLE (squalene epoxidase)
- HOXD1 (homeobox D1)
- DHCR7 (7-dehydrocholesterol reductase)
- FDFT1 (farnesyl-diphosphate farnesyltransferase 1)
- NSDHL (NAD(P) dependent 3-beta-hydroxysteroid dehydrogenase NSDHL)
- IFI6 (interferon alpha inducible protein 6)
- ATF3 (activating transcription factor 3)
- RGCC (regulator of cell cycle)
- SC5D (sterol-C5-desaturase)
- TSC22D3 (TSC22 domain family member 3)
- ISG20 (interferon stimulated exonuclease gene 20)
- RPS4Y1 (ribosomal protein S4 Y-linked 1)
- CLIC5 (CLIC family member 5)
- KLF2 (KLF transcription factor 2)
- SCD (stearoyl-CoA desaturase)
- QPRT (quinolinate phosphoribosyltransferase)
- CYP51A1 (cytochrome P450 family 51 subfamily A member 1)
- HSP90AA1 (heat shock protein 90 alpha family class A member 1)
- INSIG1 (insulin induced gene 1)
- IDI1 (isopentenyl-diphosphate delta isomerase 1)
- EPB41L3 (erythrocyte membrane protein band 4.1 like 3)
- CHAC1 (ChaC glutathione specific gamma-glutamylcyclotransferase 1)
- FTH1 (ferritin heavy chain 1)

Decreased expression (26):
- AKR1B10 (aldo-keto reductase family 1 member B10)
- ALDH1A3 (aldehyde dehydrogenase 1 family member A3)
- ANO1 (anoctamin 1)
- ARL4C (ARF like GTPase 4C)
- AZU1 (azurocidin 1)
- B3GNT1
- C4BPA (complement component 4 binding protein alpha)
- CADM1 (cell adhesion molecule 1)
- CAV1 (caveolin 1)
- CCL2 (C-C motif chemokine ligand 2)
- CLU (clusterin)
- FOSL1 (FOS like 1, AP-1 transcription factor subunit)
- GSTA1 (glutathione S-transferase alpha 1)
- KCTD12 (potassium channel tetramerization domain containing 12)
- LYZ (lysozyme)
- MGP (matrix Gla protein)
- PLCB3 (phospholipase C beta 3)
- RGS2 (regulator of G protein signaling 2)
- RNASE2 (ribonuclease A family member 2)
- SELENOP (selenoprotein P)
- SERPINA3 (serpin family A member 3)
- TCN1 (transcobalamin 1)
- TGFBI (transforming growth factor beta induced)
- TNC (tenascin C)
- WWTR1 (WW domain containing transcription regulator 1)
- XIST (X inactive specific transcript)
